Organism: Homo sapiens
Source: Harmonizome dataset LINCS L1000 CMAP Signatures of Differentially Expressed Genes for Small Molecules
Set type: small molecule perturbation
Association: gene-small molecule associations by differential expression of gene following small molecule perturbation
Measurement: gene expression by L1000 assay

Increased expression (32):
ME1, CD44, LMO3, ABAT, MYBL1, PPP3CA, NEK2, BUB1B, H2BC8, HMMR, NPY1R, YKT6, GSTM3, DNAJB1, PAWR, KIF20A, ALDH6A1, FGFR3, CENPF, CENPE, RHOBTB3, POSTN, PSRC1, TPX2, MAOA,
ZNF185, CDKN3, UBE2S, CIT, PLK1, CKAP2, AURKA

Decreased expression (55):
CCN3 PCNA SLC2A3 JCHAIN IL32 1060P11.3 SYBU DEPP1 HLA-DQA1 SORBS2 XIST IL1RN CTSK SERPINB2 CFB GSTP1 PYCR1 IGFBP3 SCGB2A1 S100A7 AKR1C2 PGAM1 TARP CD93 TFAP2B
NOC3L EGFL6 ITM2A MMP7 SNRPB MYC F2RL1 CCL2 FRZB BCL2A1 FKBP11 ALDH1A1 MAN1A1 MPZL2 FCGBP TMEM45A CD200 FMOD HPGD SINHCAF WFDC2 TNFSF10 CD74 SLC5A6 CSTA
MMP12 MXRA5 PLEKHM1 CCL20 CELF2

Set: BRD-K64890080_BI-2536_HCC515_24_h_0.04_um
